# THAPSIGARGIN

Organism: Homo sapiens
Source: PTMsigDB
Category: sites that change under a treatment, curated by PhosphoSitePlus

Proteins with sites that go up (3):
- MAPK3 (mitogen-activated protein kinase 3): T202 up; Y204 up; PMID 25562429, 23687376, 20736304, 24095720, 16774943
- IFNAR1 (interferon alpha and beta receptor subunit 1): S532 up; PMID 19948722, 23045272, 21695243
- MAPK1 (mitogen-activated protein kinase 1): T185 up; Y187 up; PMID 25562429, 23687376, 20736304, 24095720, 16774943

Proteins with sites that go down (1):
- GSK3B (glycogen synthase kinase 3 beta): S9 down; PMID 14744935, 12228224, 15132987
